7d PPL
Rattus norvegicus, Enrichr library TG GATES 2020

Set type: genes differentially expressed in rat or human cells and tissues after a compound
Resource: https://toxico.nibiohn.go.jp/english/

Genes (368):
2610008E11Rikl, Acer2, Acsf2, Adam10, Adarb1, Adgrl2, Adipor2, Adora2b, Adpgk, Auh, Aif1, Aig1, AK3L2-PS, Akap9, Akr1b15, Akr7a3, Aldh16a1, Alkbh1, Alkbh5, Ankrd11, Anxa3, Apbb2, Apob, Arhgap5, Asap1,
Asap2, Aspm, Atf5, Atl3, Atp5f1d, Atp6v0a2, Atp8b1, Atrx, Atxn7l3b, B4galt5, Babam1, Bambi, Bcl6, Bmp4, Bmpr2, Bmyc, Bod1l1, Bptf, Brd1, Bsg, C1galt1, Cast, Cavin2, Cblc, Cbx1,
Ccna2, Ccnb1, Ccnb2, Ccny, Cd163, Cdc25b, Cdkn1b, Cdkn3, Cenpm, Cgnl1, Chd4, Chd9, Chtf8, Cnpl, Cnpy2, Col14a1, Copz1, Copz2, Coq10b, Cpne3, Cpne8, Crebbp, Creg1, Crem, Crnkl1,
Cryl1, Cttn, Cwf19l2, Cyp1a1, Cyp1a2, Cyp39a1, Ddx6, Dnajb14, Dnajc8, Dnmbp, Dusp19, Dynll2, Ect2, Eea1, Efna1, Efr3a, Eif3a, Eif3c, Eif4ebp2, Eif4g3, Eif5b, Eme2, ENO1B, Entpd5, Epb41,
Ephx1, Eprs1, Ergic1, Esf1, Fam117b, FAM177A, Fam193a, Farp2, Fbrsl1, Fbxo4, Fcna, Fermt2, Fev, Fgd4, Fhip2a, Fitm2, Foxn3, Foxo1, Foxo3, Foxp1, Frg1, Fzd1, G6pc2, Gatad2b, Gclc,
Gfra1, Ggact, GM1153, Golga4, Golm1, Got1, Gpam, Gpr146, Gsta3, Gstm2, Gstt1, Gucy1a1, H6pd, Hacl2, Hdip1, Heatr3, Hectd1, Herc1, Hfe, Hikeshi, Hip1, Hipk2, Hirip3, Hjv, Hnrnpa2b1,
Hnrnpu, Hnrnpul1, Hook3, Hopx, Hps1, Hsd17b4, Hsd17b7, Hspa4, Hsph1, Id2, Ide, Il11ra1, Immt, Inhba, Ist1, Isyna1, Itga6, Jade1, Jmjd1c, Jup, Kat6b, Kdm5a, Khsrp, Kif13a, Kif20a,
Kif20b, Klf2, Klf6, Kmt2c, Kmt5a, Lamc1, Cdk1, Lmbr1l, LOC100912031, LOC100912041, LOC102554630, Lox, Lpp, Lrp3, Lrrc28, Lsm12, Luc7l3, Mafb, Map3k3, Mbp, Mcm10, Mcrip2, Me1, Med13, Meis1,
Mff, Mgll, Mis12, Mki67, Mlc1, Msi2, Mycl, Myo10, Myo1b, N4bp1, Naa38, Nat8, Ndufs1, Ndufs7, Nedd4l, Nemf, Nfat5, Nfia, Nipal2, Nktr, Nr1h3, Nufip2, Nup153, Nusap1, P2rx7,
Pabpc4, Paqr9, Pard3, Pbrm1, Pde7a, Pdlim5, Pdxdc1, Pfdn6, Pgrmc2, Phf20, Phgdh, Pigm, Pigp, Plbd1, Plekha3, Pnisr, Pnn, Ppm1b, Ppp1r12a, Ppp1r15b, Ppp1r37, Ppp3cb, Prelid1, Procr, Prpf40a,
Prpf4b, Prrc2a, Prrc2c, Psmc6, Psme1, Ptprf, Pum1, Pxdn, Qrich1, Rab14, Rab2b, Racgap1, Rbbp6, Rbfox2, Rbm26, Rbm47, Rcan2, Rdx, Reep6, Rell1, Rfx7, Rhoa, Rif1, Rnf125, Rnf144a,
Rprm, Rps6kb1, Rragd, Rrp7a, S100pbp, Scamp2, Scaper, Sds, Sec61a2, Secisbp2l, Sephs1, Serpinb6a, Sesn2, Sin3a, Sirt4, Slc17a3, Rfc1, Slc22a23, Slc25a32, Slc38a2, Slc6a4, Slc6a6, Sltm, Slu7, Smad1,
Smarca4, Snrnp48, Son, Spag9, Sparc, Spc25, Sppl2a, Sptbn1, Stap2, Stk4, Strbp, Svil, Tbl1xr1, Tcf7l2, Tent5a, Tet3, Tex264, Tfam, Tfg, Thap3, Thoc2, Tlk1, TMEM170, Tmem263, Tmem33,
Tom1, Tpr, Trappc14, Trmt112, Tsn, Tspo, Ttbk2, Tut7, Tyms, U2af1, U2af1l4, U2surp, Uba1, Ube2c, Ube4a, Ubp1, Ugt2b1, Urad, Usp7, Vangl1, Vav2, Vcpip1, Veph1, Wasf2, Wdr33,
Xiap, Xpo4, Ywhaq-ps1, Zbtb20, Zbtb35, Zbtb4, Zbtb6, Zbtb7a, Zc3h13, Zcchc14, Zcchc8, Zeb2, Zfp148, Zfp329, Zfp451, Zfp618, Zfp770, Znf865
